Set: AZD-7648_BT-474
Species: Homo sapiens
Database: Harmonizome dataset Tahoe Therapeutics Tahoe 100M Perturbation Atlas
Description: AZD-7648 perturbation in BT-474 cell line (Tahoe Therapeutics)
Set type: drug perturbation
Association: gene-drug perturbation associations by differential expression of gene following drug perturbation
Measurement: gene expression by RNA-seq

Increased expression (100):
- RPL19 (ribosomal protein L19)
- FNDC3A (fibronectin type III domain containing 3A)
- VMP1 (vacuole membrane protein 1)
- HSP90AB1 (heat shock protein 90 alpha family class B member 1)
- HSP90AA1 (heat shock protein 90 alpha family class A member 1)
- LOC102724023 (glutamine amidotransferase class 1 domain containing 3B)
- HNRNPA2B1 (heterogeneous nuclear ribonucleoprotein A2/B1)
- CLTC (clathrin heavy chain)
- INTS6 (integrator complex subunit 6)
- EXT1 (exostosin glycosyltransferase 1)
- HSPA8 (heat shock protein family A (Hsp70) member 8)
- TBC1D8 (TBC1 domain family member 8)
- LUC7L3 (LUC7 like 3 pre-mRNA splicing factor)
- RAB7A (RAB7A, member RAS oncogene family)
- MT2A (metallothionein 2A)
- CEMIP (cell migration inducing hyaluronidase 1)
- STAT1 (signal transducer and activator of transcription 1)
- NCOA3 (nuclear receptor coactivator 3)
- RPS3 (ribosomal protein S3)
- SERPINA3 (serpin family A member 3)
- TIPARP (TCDD inducible poly(ADP-ribose) polymerase)
- PRRC2C (proline rich coiled-coil 2C)
- ADARB1 (adenosine deaminase RNA specific B1)
- PDLIM5 (PDZ and LIM domain 5)
- KTN1 (kinectin 1)
- PABPC1 (poly(A) binding protein cytoplasmic 1)
- DUSP16 (dual specificity phosphatase 16)
- HIVEP2 (HIVEP zinc finger 2)
- CWC25 (CWC25 spliceosome associated protein)
- PNN (pinin, desmosome associated protein)
- ATP2B1 (ATPase plasma membrane Ca2+ transporting 1)
- ZSWIM6 (zinc finger SWIM-type containing 6)
- ALCAM (activated leukocyte cell adhesion molecule)
- SEPTIN9 (septin 9)
- ANKRD12 (ankyrin repeat domain 12)
- BRD4 (bromodomain containing 4)
- VCP (valosin containing protein)
- PPP6R3 (protein phosphatase 6 regulatory subunit 3)
- NEDD4L (NEDD4 like E3 ubiquitin protein ligase)
- RABGEF1 (RAB guanine nucleotide exchange factor 1)
- FGB (fibrinogen beta chain)
- BRD2 (bromodomain containing 2)
- ATXN1 (ataxin 1)
- GBE1 (1,4-alpha-glucan branching enzyme 1)
- SET (SET nuclear proto-oncogene)
- NPM1 (nucleophosmin 1)
- HSP90B1 (heat shock protein 90 beta family member 1)
- MYO1D (myosin ID)
- GAPDH (glyceraldehyde-3-phosphate dehydrogenase)
- RPL23 (ribosomal protein L23)
- B2M (beta-2-microglobulin)
- PPP1R15A (protein phosphatase 1 regulatory subunit 15A)
- SRRM2 (serine/arginine repetitive matrix 2)
- ASCC3 (activating signal cointegrator 1 complex subunit 3)
- ANKRD36C (ankyrin repeat domain 36C)
- HNRNPC (heterogeneous nuclear ribonucleoprotein C)
- FNDC3B (fibronectin type III domain containing 3B)
- ITGA2 (integrin subunit alpha 2)
- TRIP12 (thyroid hormone receptor interactor 12)
- SMYD3 (SET and MYND domain containing 3)
- EIF4A2 (eukaryotic translation initiation factor 4A2)
- ABTB2 (ankyrin repeat and BTB domain containing 2)
- RPS6 (ribosomal protein S6)
- OAS3 (2'-5'-oligoadenylate synthetase 3)
- USP47 (ubiquitin specific peptidase 47)
- RPS6KB1 (ribosomal protein S6 kinase B1)
- HSPA5 (heat shock protein family A (Hsp70) member 5)
- UNC13B (unc-13 homolog B)
- PLK2 (polo like kinase 2)
- RCOR1 (REST corepressor 1)
- FAM168A (family with sequence similarity 168 member A)
- MYOF (myoferlin)
- SP100 (SP100 nuclear body protein)
- STXBP4 (syntaxin binding protein 4)
- THSD4 (thrombospondin type 1 domain containing 4)
- CREB5 (cAMP responsive element binding protein 5)
- UBR5 (ubiquitin protein ligase E3 component n-recognin 5)
- G3BP2 (G3BP stress granule assembly factor 2)
- MED13L (mediator complex subunit 13L)
- NRIP1 (nuclear receptor interacting protein 1)
- SRCIN1 (SRC kinase signaling inhibitor 1)
- FAM219A (family with sequence similarity 219 member A)
- SMG1 (SMG1 nonsense mediated mRNA decay associated PI3K related kinase)
- DOCK5 (dedicator of cytokinesis 5)
- HSPD1 (heat shock protein family D (Hsp60) member 1)
- FAM107B (family with sequence similarity 107 member B)
- TNFAIP8 (TNF alpha induced protein 8)
- RICTOR (RPTOR independent companion of MTOR complex 2)
- NFKB1 (nuclear factor kappa B subunit 1)
- FNBP1 (formin binding protein 1)
- TNIK (TRAF2 and NCK interacting kinase)
- CUL3 (cullin 3)
- APLP2 (amyloid beta precursor like protein 2)
- MYH9 (myosin heavy chain 9)
- EIF4G1 (eukaryotic translation initiation factor 4 gamma 1)
- PAPOLA (poly(A) polymerase alpha)
- BAZ1A (bromodomain adjacent to zinc finger domain 1A)
- RPL18 (ribosomal protein L18)
- ANKRD11 (ankyrin repeat domain 11)
- EIF4G2 (eukaryotic translation initiation factor 4 gamma 2)

Decreased expression (100):
ZMYND8, LASP1, ACACA, ACSS2, PBX1, HMGCS1, TBL1XR1, SAMD12, SCD, CYP1B1, NAALADL2, TENM2, BCAS1, TRPS1, CYP1A1, RARRES1, TMEM123, ERBB2, TRPC4AP, SHANK2, RPL35A, PTPRN2, MLLT6, FASN, FADS2,
TPT1, ZFHX3, FARP1, SHROOM3, TPM4, EHMT1, NCOA6, ACSL1, PRLR, CTNND1, INPP4B, NUCKS1, ZNF652, GRB7, ATP8B1, ANK3, FDPS, ENAH, TPM1, GPCPD1, WSB1, RPS24, NAMPT, PTMA, RBM47,
CCND1, IL1RAPL2, CDH15, FTH1, CEP250, KIAA1217, DENND1B, TMSB4X, NFIA, TNS3, TMC5, RPL27A, SIDT1, DNAH5, ALDH3B2, GNAS, GDPD1, NSD2, HMGB1, CSE1L, ITFG1, PARD3, TRAPPC9, GGNBP2, RAB6A,
RPS25, RESF1, RAD51B, XBP1, ZBTB20, SLC25A36, CEACAM6, HIF1A, MDM2, MACROD2, DHRSX, MSI2, LRBA, VDAC1, FOXK1, IRF2BP2, MACROD1, ARFGEF2, RAB27B, LLGL2, DENND1A, GATA3, CD164, HNRNPD, TOP6BL
